Gene list: Ulcerative Colitis C0009324 human GSE1710 sample 264
Species: Homo sapiens
Database: Enrichr library Disease Perturbations from GEO
Study: GSE1710
Set type: genes differentially expressed in disease samples or models against controls
Resource: http://www.ncbi.nlm.nih.gov/geo/

Up-regulated or higher (203):
AAMP, ACTB, ACTG1, ACTL8, ADAM12, AGR2, AKAP8L, AKAP9, ALG6, ALKBH1, AMER2, ARID1A, ARRDC1, ATM, ATP8B5P, B2M, B4GALT3, BAG1, BAHCC1, BIN1, BTN2A1, BTN2A2, C1QA, CACHD1, CACNA1I,
CAPN3, CAPNS2, CCNT1, CELF2, CHD7, CHTOP, CHUK, CIMAP3, CIMIP2B, CISD3, CNIH2, CNKSR1, COA5, COL1A1, COL6A3, CZIB, DAZAP1, DBN1, DDHD2, DGCR8, DHX34, DNAJB5, DNAJC18, DNAJC3, DNAL1,
EEF1A1, EFNA5, EFR3B, EHMT2, EMX2OS, ENC1, EXT2, F2RL2, FAM161A, FAM20A, FAM76B, FBXW8, FCGBP, FEZ1, FGD2, FGF14-AS2, FKBP9, FLOT1, FOXF2, FTCD, GATAD2B, GGT7, GIT2, GPATCH4, GPX8,
GSG1L, GUCD1, HAT1, HDHD3, HEXB, IL10RB-DT, ILK, INSIG2, IP6K2, IQCH-AS1, IRX5, ITGB2-AS1, ITM2C, KDSR, KIRREL1, KRT6B, KRT8P12, LDHA, LEP, LEPR, LIN7C, LOC100288358, LOC730961, LUC7L, MAP2K5,
MGC12916, MINDY2, MMACHC, MMGT1, MR1, MRPL54, MRPL55, MRPS5, MYO9B, NAGLU, NCALD, NCOA4, NLK, NUDT4, OLFML2B, PANK2, PCSK2, PDRG1, PHLPP2, PIK3R1, PITHD1, PKN2, PLAC8, PLEKHO2, POLR3H,
PPP2R1B, PPP2R5D, PPRC1, PRPH, PSD3, PTMA, QTRT2, RABL6, RAMP2, RANGAP1, RBM14-RBM4, RBM24, RHBDD3, RHOD, RINT1, RNASET2, RNF181, ROBO2, RP1L1, RPL22L1, RPL32P3, SAT2, SBK1, SCAMP2, SCGN,
SFI1, SH3BGR, SH3GL1P3, SIRAL2, SLC16A4, SLC2A4, SLC30A6, SLC61A1, SLIRP, SMYD5, SNORA71B, SNRPB2, SOX7, SPIB, STAB1, STAP2, SWAP70, SYK, SYNPO2, SYTL2, TAF4, THSD4, THYN1, TIGAR, TMC7,
TMEM141, TMEM164, TMEM216, TMEM50A, TMEM71, TNFRSF6B, TNKS2, TOMM6, TRA2A, TSPAN1, UBTD1, ULK3, UPF2, USP33, USP6NL, USP9Y, VPS33A, WARS1, WDR82, WWC3, XRN2, YWHAE, ZNF382, ZNF385A, ZNF532,
ZNF592, ZNF671, ZNF71

Down-regulated or lower (397):
TUSC8 ENOPH1 SENP5 CCDC106 ACSM2A BRD3OS ANKRD53 MRO SFXN3 FGF1 MCAM PTAFR POP5 RICTOR PDCD5 INTS7 DDX51 LRRC28 YOD1 SPRYD4 CENPN CEP63 SMIM14 CIB1 EPDR1
METTL17 SLC31A1 LIX1L TVP23B FYN CISH CARNS1 PATL1 PLCG2 QPCT NCMAP STEAP2 LOC100131702 CHSY1 SKA2 USH2A CYP2S1 C1orf174 OAS2 CIRBP C9orf85 CALD1 TBC1D32 ADH1C SF3B5
WASL PARS2 SPTSSA ARL6IP4 HSD17B6 JAGN1 ZNF594 HELLS CACNA2D1 DSTYK SEMA4C DNAJC7 THRIL GLMP RTF1 PRPF19 ZKSCAN1 CDC123 SPP2 RNASEH2B PGF CARMIL1 COX5B KIF3A FNIP1
LRP8 MIMS1 SLC43A1 SIPA1L3 MSMO1 ALDH16A1 STAT2 GLYR1 RAB40AL ARL2 HMOX1 KIAA1217 BCL9L EIF1AD STAG3L2 MTSS1 RBM18 COX20 TMEM68 LPIN3 ZFYVE19 MSH6 LOC283070 GEMIN6 OSTC
LOC102467073 PRR15 RYR3 BHLHE41 HPS4 RAB2B SNX4 RAD9B WASHC4 TAC3 GATAD2A UBXN2A SKP2 OGFOD1 C10orf62 TOR1B PLCXD1 FLNC TMEM268 DEGS1 TSHR PFKFB1 UBR3 LCA5L ANO4
PLA2R1 ENDOD1 DUSP9 NSUN3 TMED8 CYP2C9 RIN3 PLEKHG1 SRD5A3 GATAD1 APRG1 FAM120AOS C2CD2 TMEM107 VPS9D1 PBX2 LTB4R2 ARMC10 IBA57-DT MRPS27 P2RX5-TAX1BP3 NANOS1 PLA1A LILRB1 LOC101929260
SLC7A10 TSR1 YPEL3 LBP OSMR KDM2B ADRA2C NUDT11 RBPJ SMCO4 MED11 LIMS1 CBLB CLIC2 NDUFV1 CLMN CIPC HJURP COX7A2L TMEM209 DPP9 RPL22 MECP2 SGCB UBQLN4
TJAP1 CPM RNF43 PIGX SLC23A2 RNF207 SLC45A1 HNRNPA0 TIMM13 SMIM26 UBN2 BAG5 ESRRG TCEAL3 AP1G2 SGSM2 HSPBP1 EXPH5 SNORD89 TSEN2 SLC13A4 KIF1B FLJ35700 MIR9-1HG STRA6
NSMCE2 SLU7 CCL21 RAD17 GRIA4 CPSF2 CCDC85A ALB OXNAD1 GAB2 LOC400927 IRAG1-AS1 HAMP DHX57 HYCC2 NHLRC3 SMIM13 GUCA1B KLHDC4 AK3 GABRB3 EIF1B GCLM MAP4K1 INIP
ARC UTS2B EIPR1 TSPAN31 KLC2 ALG8 WT1-AS MPP7 SNHG16 NDRG3 TRPM7 CHMP1B LRG1 KCTD20 PHF10 BBIP1 STK4 GPR83 APPBP2 GBF1 GTPBP8 TPRG1L SMIM12 ZSCAN12 CFAP44
SKI RDH13 ABCA13 NEURL1 F11R UTP11 MXRA7 SMC5 MTHFSD RPRD2 PRRC2A PLEKHH2 ZBTB41 TRIM6-TRIM34 MYCL CXADR NAPA DKFZP564H213 CHST1 GSTO1 ADCY9 IVD ZNF92 KRT73 TRMT9B
CITED2 CYP51A1 DUSP28 BST1 RPAIN KLHL35 DISC1 TRAF5 ODAPH SLC7A4 SLC38A7 TBC1D7 MAP7D3 FTO PSMD12 XPO5 ABCC10 TAX1BP3 TMC6 IGF2BP2 PHTF1 LINC01554 ME2 TBC1D22A PLEKHA2
SH3BP5 OGA TCF7 ZCCHC10 GCKR APIP TGFBRAP1 OTUD6B ITGB8 ZNF236 NOL10 MANSC1 AXL GHR CAPN10-DT SNAPC2 HOGA1 EXOC3 MPC1 TES GEMIN7 P2RY13 CEBPA OR2W3 ZNF204P
POGZ FZD4 MOBP MED10 SLAMF7 FLJ30064 FXR2 CYB561D1 ZNF850 ID3 IFI35 FKRP AIFM2 TMEM8B HIPK3 GATD1 CUTA PSMC6 ZKSCAN4 DHRS1 DCBLD2 PRND PLEKHJ1 GFOD3P ADAM23
TERF2 BFAR SIVA1 DVL2 ARHGAP36 NDC80 SEC22C LTBP2 DDX19A CD36 SLC22A9 ZC3HC1 ZNF331 TAT TESK2 CNTNAP2 GLOD5 AP4E1 SLC35F5 MUTYH MATCAP1 PRKCH L3MBTL2 MALL NOL9
ERCC1 TBC1D31 AMOT LOC100507501 GNS RBSN MCRS1 CALCOCO1 CRYBG2 ZCCHC4 PNPO TRIM44 SKAP2 FOXN3 EFCC1 TYROBP DDX11L2 CRISPLD2 BLOC1S1 PEF1 IL4I1 SERINC2
